Set: CSNK1A1L knockdown 96h HT29
Species: Homo sapiens
Database: Enrichr library L1000 Kinase and GPCR Perturbations
Set type: genes differentially expressed after knockdown, knockout, mutation or overexpression of the named gene
Resource: https://clue.io/

Up-regulated or higher (300):
AAMDC, AATF, ABCA7, ABHD10, ACAD10, ACTR5, ACYP1, ADRA2B, AGAP2, AHSA1, APOBEC3B, APOC4, APOL3, ASAP3, ASTN1, ATF5, ATG10, AVIL, AVP, B4GALT7, BCAM, BCAS1, BRD4, BTBD7, BTG4,
C14orf93, C3orf36, C6orf15, C8B, CAB39L, CACNB4, CACTIN, CAPN5, CCDC134, CCDC25, CCDC33, CCKAR, CCL16, CD300C, CD3G, CDCA3, CDCP1, CDKL2, CELSR3, CEP250, CFAP45, CFHR2, CFP, CHRNE, CLCNKB,
CLTA, CNGB3, CNPY3, COA3, CORIN, CR1, CRYBG2, CSNK2A1, CXCR1, CYBC1, CYRIB, DAB1, DCLK2, DDX23, DENND4B, DHDDS, DKFZP434A062, DLEC1, DNAAF8, DNAH6, DNAJC15, DNAJC16, DPM2, DRC3, DVL2,
EBNA1BP2, EID1, EIF5A, ENG, ENO1, EPS8L3, ERG, ETHE1, EVX1, EXD3, EXOSC5, EXTL1, EYA3, FAM168B, FAM174B, FEV, FGF22, FLJ20712, FOXD2, FSTL4, FTSJ1, FYN, GABARAPL3, GAD1, GADD45GIP1,
GALR1, GALR3, GAN, GAS2L1, GAST, GBX2, GFER, GGT5, GJA8, GJD2, GMPPA, GNAT3, GOLIM4, GPR68, GPT, GRIN2C, GRK1, GSN-AS1, GTSE1, HARS1, HARS2, HECTD3, HEPH, HLX, HNRNPUL2,
HOXB9, HRH2, HTR1A, HTRA2, HYAL4, IBA57, IFNA17, IFT56, IGHG1, IKZF1, IL19, IL36A, IL9, INPPL1, ITGB3BP, ITPR2, KANSL3, KCND1, KCNG2, KCNJ5, KCNQ3, KDM4B, KHNYN, KIR2DL1, KIR3DL3,
KLF15, KLRK1, KRT16, KRT38, KRTAP5-9, KSR1, LAMA2, LAPTM4A, LDHC, LIG3, LIPE, LOC729164, LRRC23, LRTM1, LSM12, LUZP1, LZTS1, MAG, MAP2, MAP2K2, MAP2K5, MAP3K10, MAPK8, MARCHF3, MASP1,
MASP2, MAT1A, MCOLN3, MEPE, MGAT5, MKRN3, MOB3B, MOCS1, MRPL48, MTMR8, MYCL, MYO1C, NADK, NOP2, NPAS2, NR5A1, NSFL1C, NUDCD3, NUP160, NUP37, NYX, OCLM, ORM1, OSGEP, P3H1,
PCDHGA9, PCNX2, PEX10, PEX5, PFDN6, PHACTR4, PIM2, PIN4, PLA2G6, PLAC4, PLD2, PLEC, POU6F2, PPCS, PPFIBP2, PPP1R26, PRKACG, PRPF3, RAP1GAP, RAPGEF2, REG1B, REXO4, RGR, RGS16, RGS3,
RGS9, RHOBTB2, RPA2, RPGR, RPL24, RPS15, RPS16, RPS29, RUBCN, S100A5, S100G, SAP30L-AS1, SEMA3D, SEMA7A, SERPINA4, SERPIND1, SF3B4, SGSM3, SH2D3C, SHARPIN, SHBG, SIGLEC7, SIGMAR1, SIX1, SLC10A1,
SLC11A1, SLC12A2, SLC6A5, SLC9A5, SMYD5, SNIP1, SNX2, SOX14, SPMAP2, SPR, STAM2, STRAP, STXBP1, TAF9, TAPBP, TAPBPL, TAS2R16, TBC1D29P, TCF20, TCN2, TCOF1, TEAD4, TEX13B, THRAP3, TNIP1,
TNP1, TPT1P8, TREH, TRIT1, TTLL12, UAP1L1, USP25, USP46, VPS37B, WDCP, WTAP, XKR8, ZKSCAN1, ZKSCAN3, ZNF287, ZNF335, ZNF35, ZNF460, ZNF587, ZNF593, ZNF688, ZNF701, ZSCAN32, ZSCAN9, ZSWIM1

Down-regulated or lower (300):
A1CF, ABCB4, ABHD18, ACTR1B, ACTR8, ADAMTSL2, ADCY1, ADCY9, ADORA1, ADPGK, ADPRH, ADRB3, ADRM1, ADSS2, AGER, AIFM1, AMBRA1, ANKEF1, ANKRD26, ANKRD34C, ANKRD36BP2, ANKRD7, APBB1, AQR, ATAD5,
ATP2A2, ATP5PF, ATP6V0D1, ATP6V1G2, B4GALT6, BABAM1, BACE1, BMP3, BRCA2, C1D, CA8, CAMK4, CCDC181, CCN1, CD180, CDC5L, CDH6, CDK13, CDKN2B, CFAP74, CHD3, CLEC4M, CLTC, COPA, COPS7B,
CPSF1, CYB5R4, CYP2R1, DERA, DIAPH3, DKK2, DLK2, DMXL1, DTL, DYNLT3, EIF3A, ELAVL2, ELP5, EPB41L5, EPHA4, ERLIN2, ETV3, EXTL2, F2RL3, FAM131B, FBXW4, FER1L4, FGF7, FOXE1, FOXL1,
FRMD4B, GABPB1-IT1, GALT, GAPDH, GBA3, GGA2, GGPS1, GIT2, GLIPR1, GNAI2, GNGT1, GOLGA2P5, GPR25, GPR27, GRIK1, GRIN2B, GRIN2D, GRINA, GRIP1, GRK4, GTF2H1, H2BC11, HACL2, HAUS3, HCFC1,
HES2, HEXA, HIP1, HIPK3, HIVEP1, HNRNPH1, HOXD9, HPGD, ICAM1, ICE2, IFT20, IFT38, IL15, IL17A, INPP5E, IPO4, IQCH, IREB2, IRS4, JMJD1C, JPT2, KCNK10, KIF11, KIN, KRT84,
LAMB1, LBX1, LCOR, LHFPL6, LINC01587, LMCD1, LOC100128640, LOC100130331, LOC100287483, LOC145678, LRRC14, LTA, MAD2L1, MAGEB4, MAST4, MCM6, MCPH1, MDM2, MEF2D, MEG3, MEX3D, MIA2, MRM2, MRPL44, MTDH,
MTMR1, MTMR9, MTNAP1, MYBBP1A, MYEF2, MYO5A, NBN, NDST3, NDUFA7, NDUFAF1, NDUFC2, NEK1, NEMP1, NEU2, NFKB2, NFU1, NIN, NKX2-8, NPY2R, NR2C1, NR2F6, NTN3, NUDT13, NUS1P3, OPRD1,
OR3A2, OS9, OTUD4, PCDHA2, PCDHA5, PDGFB, PDPR, PDX1, PGAM1, PGK2, PKP3, PLCD1, PLEKHA1, PNLIP, POLR2J4, POPDC2, PPEF2, PPIA, PPP1R3D, PPP4R4, PRCP, PRELID3A, PRKN, PRLR, PRMT2,
PRO2012, PRR14, PRSS12, PTCD2, PTGER3, RAB32, RBM15B, RBMXL2, RFPL1S, RGS12, RHBDD3, RIF1, RINT1, RIPOR1, RNGTT, RORA, RPL19, RPS19, RPS3, RRN3, SATB2, SBF1, SCAMP1, SCAND2P, SCAPER,
SDF4, SEMA4C, SERTAD2, SGSH, SLC12A4, SLC26A4, SLC38A12, SLC39A6, SLC67A2, SLC75A1, SLC7A10, SLC9A7, SMAD6, SMG6, SNHG20, SNX3, SOX30, SPACA1, SPART, SPATA1, SPATA31C2, SPTBN1, SREK1IP1, STX6, SUZ12,
SYCP2, TAF7L, TBC1D12, TBC1D22B, TCERG1, TCP11L1, TEX10, TFPI2, TM2D1, TM7SF3, TMA16, TMEM115, TMEM132A, TMEM151B, TMEM50A, TMEM8B, TNFRSF21, TNKS, TNNI3K, TONSL, TRIP13, TRMT9B, TRPC3, TRRAP, TUBG2,
TUBGCP5, UBE2I, USP47, USP49, VAMP8, VHL, VPS4B, VPS50, VSX1, XYLB, YAF2, YARS2, YES1, YIPF5, YWHAQ, ZBTB33, ZBTB6, ZCCHC4, ZFP37, ZKSCAN5, ZMYM4, ZNF221, ZNF234, ZSWIM8, ZW10
